Organism: Mus musculus
Source: BioGRID ORCS
Library: Bassik Mouse CRISPR Knockout Library (CRISPRn, knockout, Cas9)
Format: Pool, negative selection
Genes scored: 22414
Analysis: CasTLE
Study: Breslow DK (2018), PMID 29459677

Hits (1512):
Rps3, Gm8024, Rpl32, Rpl36, Rps7, Gm8127, Rpl37, Gm3411, Rpl21, Sfi1, Ran, Rpl18a, Gm10563, Dhps, Rps13, Las1l, Speer4c1, Rpl24, Gm6356, Gm3149, Gm10576, Gpn2, Gm3002, Ppp1r12a, Gpi1,
Rpl36a, Rps15a, Romo1, Gm2897, Wdr43, Rpl11, Hspa9, Psmb7, H2ac13, Plk1, Hspe1, Gm21847, 4930423O20Rik, Gm3696, Gm8180, Rps14, Gm3667, Aars1, Kif11, Gm8108, Rpp21, Ppia, Rpl4, Birc5, Gtpbp4,
G430049J08Rik, Snrpd2, Tomm22, Eef1a1, Srsf1, Eif2s1, Rps2-ps10, Snu13, Gm10263, Uba52rt, Cdipt, Eef2, Rpa2, Gm5797, Rpl34, Gm3476, Rpl36-ps3, Gm8206, Utp4, Tuba1b, Banf1, Heatr1, Prpf4, Psma1, Kpnb1,
Rps27a, Gm3095, Gm10340, Cct5, Gm10128, Gm5796, Gm4836, Pgam1, Hmgb1, Bub3, Dtymk, Rpl23a, Rps8, Rbm8a, Rps23rg1, Rplp2, Psma3, Cdk1, Yars1, Exosc8, Erdr1x, Rps25, Supt16, Ciao2b, Snrpf,
Alg2, Abt1, Pabpc1, Rps20, Srp14, Pcna, Tubb5, Gm17019, Chek1, Gm8068, Nfs1, Gm8362, Gm21977, Gm3252, Rpl10-ps3, Gm3264, Rrm1, Snrpd1, Myc, Eif5, Pold2, Psmd6, H2bc13, Aldoa, Gm3526,
Ptma, Ncbp2, Exosc4, Usp39, Rps2-ps6, Sec22b, Gm7970, Tinf2, Eftud2, Spin2j, Gm3015, Rpl9-ps6, H4c2, Metap1, Atp6v1g1, Znhit2, Wdr12, Rpl15-ps6, Rpl18, Mdm2, Oip5, Rpl35a, Txnl4a, Rsl24d1, Gm3944,
Psmb3, Rps6, Gm21560, Gm7945, Rpl6, Gm3752, Gm5619, Pak1ip1, Gm6483, Rps24, Gm3383, Gm3194, Ppp1r10, Gm7808, Dis3, Acer2, 4930425F17Rik, Rps21, Nubp1, Gm8229, Phb1, Gm13288, Tsr1, Gm13289, Gm13277,
Gm13278, Gm13285, Gm13279, Spc24, Ddx56, Gm3512, Gm13290, Rpl23a-ps3, Hscb, Sp140l1, Gm3739, Ciao1, Gm3629, Rabggtb, Nubp2, Gapdh, Psmc6, Polr2j, Gm8281, Gm10132, Gm10406, Tbca, Rpp25l, Sf3b1, Hk2,
Etf1, Rac1, Cpsf1, Gm8082, Dmap1, Vcp, Snapc5, 4930512M02Rik, Gm3468, Inpp5k, Ccnk, Ppp2ca, Naa25, Rpl12, Gm21811, Gm17079, Slc2a1, Ndufab1, Gm3500, Nop10, Gm5458, Gm21655, Alyreffm7, Dbr1, Alyreffm5,
Ppwd1, Gm6337, Dkc1, Alyreffm6, Alyreffm8, Cdca8, Zfp640, Mcm6, Gm13275, Tamm41, Atp5f1c, Speer4a2, Ifnz, H3c10, Rps27, Psma2, Gm3558, Nup205, Rfc4, Mad2l1, Eif4a3, Cenatac, Gm10377, Gm10376, Rpl37a,
Rpl38, Polr3h, Ighv1-69, Gm2956, Cycs, Abcb7, Snapc1, Gm3005, Ddx18, Cenpw, Rps17, Gm10288, Eif3d, Rad9a, Cct7, Gm10417, Preb, Polr1e, Potefam3e, Speer4a3, Nedd8, Prpf19, Mis18a, Speer4e2, Ecd,
Elob, Nop16, Gm7954, Sf3b6, Psmg4, Rpl30, Cdc37, Gm17027, H2bc11, Pes1, Rpp14, Spc25, Polr3c, Rrm2, Vps28, Ints11, Snrpd3, Eif5a, Pmpcb, Ddx49, Snrpb, Ccnb1, Utp23, Gm10709, G530012D18Rik,
Gm10323, Ssu72, Abce1, Gm3543, Srp19, H2bc7, Rps10, D830030K20Rik, Sec61a1, Gm8138, Top2a, Nup160, Srsf3, Rangap1, Grpel1, Rpl26, Gpn3, Lamtor3l, Gapdhrt, Nup93, Cdk9, Pop4, H2bc24, Sod1, Rpsa-ps10,
Mcts1, Ppp1cb, Rps9, Nsmce3, Speer1m, Rps18-ps6, Iars1, Polr2e, H2ac24, Mup11, Zfp125, Mcm5, Cpsf3, Nucleolin, Phb2, Wdr55, H2ac6, Rheb, Speer4d, Hmgn2-ps, Gm5616, Farsb, Gm2174, Gm3239, Met,
Gm2974, Rpl8, Prmt5, Gm20604, Vmn1r242, Fbxo5, Imp3, Vmn1r252, Prpf38b, Gm8005, Vmn1r118, Pdcd2, Wdr36, Terf2, Trappc1, Tubg1, Pggt1b, Nol11, Cnot9, Rpain, Wdr75, Gm3532, Gm3317, Cdc45, Gm8271,
Cct2, Mepce, Gm9732, Triap1, Zbtb8os, Ppan, Lsm7, Gemin4, Fcf1, Arpc4, H3c4, Nle1, Mis12, Gins2, Gm10413, Gm3012, Psmc5, Cdk7, Alg11, Eef1g, Noc4l, Qars1, Polr3a, Snapc2, 2610042L04Rik,
Exosc5, Rpl10a, Hmgcs1, H2bc12, Rpl27, Rps18-ps3, Gm8220, Utp6, Spin2e, 9030624G23Rik, Hspd1, Sf3a3, Gm8279, Krtap10-23, Psma5, Orc4, Gm13287, Cenpp, Hnrnpk, Eif2b2, Ncapd3, Rpl14, Kif4, Gm21092, Gm10375,
H2bc4, Rplp0, Gm3676, Bysl, Gm3573, Alg1, Cct4, Gm3488, H2ac22, Gm8165, H2bc6, Gm10335, Gtf2b, Exosc3, Gm10036, Rps3a3, Krtap10-21, Snrpg, Dpagt1, Gm13272, Orc5, Fdx2, Lrr1, Tma16, Pold3,
Vmn1r107, Vmn1r155, Rpl19, B430203G13Rik, H4c18, Gm9758, Aurkb, Rpl35rt, Gm3115, Krtap10-31, Rhoa, Lsm3, Bud31, Hspa8, Rpl28, Rrs1, Dctn5, Cstf3, Bub1b, Nip7, Dut, H2bc9, Hars1, Gm2244, Nhp2,
Uba1, Gm17174, Vmn1r149, 1700001F09Rik, Rfc3, H3f3a, Wdr18, Lsm5, Gm20946, Rplp1, Snrpa1, Snapc3, Gm3460, Gm21411, Gm5641, Nol6, Timm10, Gm1979, Srrm1, Pnkp, Polr2h, Rtcb, Rfc5, Psmd11, Srsf2,
Txn1, Potefam3b, Sbds, Rad51, Psmc1, Gm2237, Mms22l, Gm10338, Dtl, Rps26, Gm8265, Myl12a, Mtor, Atad3a, Potefam3a, Defa35, Rpp38, Speer1b, Arpc3, Imp4, Rpl31, Sephs2, Kri1, Ipo7, Gm3164,
Gm5795, Psmb6, Efl1, H2bc15, Gm3755, Polr2d, Gm9242, Speer1a, Rad1, Rbbp6, Gm3029, Gm2030, Sp140l2, Psmc4, Gemin2, Nelfcd, Gm17124, Usp7, Exosc2, Mak16, Gm17026, Chchd2, Rpl3, Eif2b5, H3c7,
Xrcc3, Pop5, Vmn1r131, Vmn1r111, Mfap1b, Vmn1r138, Sf3b4, Mfap1a, H2ac12, Ftsj3, Vmn1r166, Rps5, Espl1, Vmn1r137, Bccip, Rps28, Ggps1, Vmn1r130, Sepsecs, Arl2, Uhrf1, Nars1, Hus1, Prpf31, Trappc5,
Sae1, Vmn1r165, Nol10, Polr2g, Vmp1, Gm17175, Gm3020, H2ac7, Ppp1r2, Dph3, Dna2, Aasdhppt, Vmn1r257, 1700110I01Rik, Smu1, Gm10409, Sf3b2, Exosc7, Prpf6, Tbcc, Wdr3, Tpi1, Ppa1, Ints9, Haus3,
Rps16, Vma22, Xpo1, Lsm2, Sf3b5, Gm16440, Ssrp1, H4c1, Speer1n, Gm3727, Sars1, Vhl, Dctn6, Taf8, Dcaf13, Gm3159, Atp6ap2, Gm16451, Mdn1, Vmn1r240, Eif1ad, Kti12, Uba2, Zfp207, Chmp4b,
Cdc16, Vars1, Utp18, Gm4707, Sympk, Hjurp, Smc2, Gm8237, Elp6, Dhfr, Gm7980, Eif6, Kat8, Actl6a, Kars1, Crkl, Ncapd2, Cct3, Ncapg, Vps25, Phf5a, Ciao3, Spin2g, Ttc27, Zscan4c,
Sdad1, Tnfrsf22, Tcp1, Vmn1r94, Gm10073, H4c17, Vmn1r142, Vmn1r101, Psmc2, Incenp, Ruvbl1, Chaf1b, Ptpn11, Gm3278, Gemin5, Snapc4, Gm3298, Rps11, Pop7, Gm8297, Vmn1r104, Mup2, Mcm3, Gm8159, Gm10774,
Nmd3, Rft1, Atp6v1a, Eif4e, Casp8ap2, Tomm40, Ighv1-72, Vmn1r152, Snrnp200, Vmn1r95, Mcm7, Tardbp, Hinfp, Yap1, Get3, Nup155, Ighv8-5, Krtap10-25, Ctu1, Srp54c, Pabpn1, Eif3b, Ddx20, Rpa3, Gm7951,
Dhdds, Ttk, Gfer, Msantd5f9, Rps27rt, Tomm20, Fermt2, Gm8374, Gm8032, Gm3127, Trappc8, 1700024B05Rik, Gm7995, Haus5, Plk4, Cenpe, Ftl1, Psmd8, Rrp12, Hdac3, Gm7347, Zbtb35, Cwc22, Wdr74, Cpsf4,
Gm9843, Rabggta, Elp2, H4c4, Psmb1, Ddx47, Tsr2, Arpc2, Ric8a, H2ac8, Dars1, Psma4, Grb2, Cenpo, Psmb4, Spout1, Rpl7a, Get1, Gm3486, Men1, Gins4, Vmn1r115, Dnajc9, Eaf1, Gm6482,
Hspa5, Bap1, Gm3173, Gm10220, Sap30bp, Wbp11, Gm3453, Utp15, Gtf2a2, Nol7, Gm17654, Ranbp2, Mars2, Cenpm, Top3a, Psmb2, Polr3k, Csnk1a1, Mrps34, Prelid1, Ddost, Eif3m, Mars1, Rack1, Tuba1a,
Yars2, Nifk, Ngdn, Gm8247, Gm3415, Gm3893, Rsl1d1, Metap2, Rhox3g, Gm10670, Gm10665, Haus1, Nup85, Pam16, Wdr5, Anapc11, Mup18, Cenpk, Srp72, Jun, Gm8094, Hcfc1, Smc4, Cenpi, Vmn1r117,
Eif3i, Tpt1, Krtap10-27, Atp2a2, Polr1f, Polr2b, Pelp1, Arcn1, Msantd5f4, Msantd5f5, Farsa, Timm44, Rcl1, Pfn1, Elp5, Rrp1, Gm3047, Gmppb, Eif3g, Eif2b1, Prc1, Gm16405, Gm16430, Pafah1b1, Slxl1,
Snrnp35, Ighv1-50, Ino80, Ddx1, Skic8, Ighv1-59, Eefsec, Osgep, Rpl13, Lamtor1, Polr1c, Zfp600, Nup43, Speer4c2, Atp6v1d, H3c1, Elac2, Exosc9, Psmd12, Hnrnpl, Gm13276, Gm10251, Wac, Polr1a, Rngtt,
Cdc123, Eif4a1, Tango6, Rpn1, Pcna-ps2, Ighv1-62-3, Nob1, Tyms, Lsm4, Zpr1, Rpp30, Kif18a, Gm3373, Psmb5, Tmed10, Gm3636, Nelfb, Rpf2, Lyrm4, Vmn1r128, Wdr77, Nsa2, H2bc8, Ddx55, Elp3,
Rpl23, Med14, Rnaseh2a, Vmn1r112, Sprtn, Ppp1r7, Taf2, Nudc, Prpf8, Nuf2, Rpl29, Ebna1bp2, Gm7361, Copa, Pwp1, Fau, Nol12, Vmn1r123, Speer1g, Gnl3l, Exosc1, H4c6, Vmn1r132, Vmn1r139, Gemin7,
Actr8, Nutf2, Bop1, Srsf7, Gm12728, Gtf3c1, H3c8, Zfp998, Mbtps2, Gm16494, Haus7, Hnrnpu, Atp6v1e1, Taf6, Brf2, Vmn1r125, Ctu2, Gm6401, Rad51d, Cds2, Trmt61a, Gm6370, Scgb1b3, Msantd5f1, Msantd5f2,
Alyreffm13, Gtf2e2, Alyreffm10, Alyreffm15, Alyreffm14, Alyreffm16, Alyreffm17, Tubgcp4, Mcmbp, Gm10479, H3c15, Sf1, Thoc3, Gm13283, Vmn1r253, Vmn1r243, Vmn1r143, H4c8, Pold1, Mnat1, Polr2c, Naa20, Gm9602, Sf3a2, Tprkb,
Sp140, Gm8050, Sf3b3, Mphosph10, Eif2s3x, Vmn1r127, Hsd17b12, Psma6, Bud23, Polr1b, Msantd5f7, Msantd5f10, Msantd5f8, Cse1l, Ncbp1, Krtap20-22, Ddb1, Gm14393, Speer1d, Ppih, Pno1, Gm3594, Vmn1r158, Nxf1, Cul2,
Nop58, Urm1, Krtap20-21, Eif3e, Dynlrb1, Eno1b, Crcp, Emg1, Gm3327, Vmn1r157, Gm9611, Polr2i, Actr3, BC061237, Sugt1, Krtap2-4, Eif1ad8, Spin2-ps6, Cdc5l, Atp1a1, Nop56, H2ac15, Ykt6, Prpf38a, Ppie,
Gm10126, Scfd1, Rfc2, Rrn3, Ighv1-85, Cks2, Psma7, Puf60, Lpar1, Ddx24, Wdr33, Ska3, Gm21814, Rpl7l1, Taf13, U2af2, Ighv1-73, Plrg1, Vmn1r124, Krr1, Gm8232, Mup10, Mup19, H2bc14, Mup16,
Gm6455, Slc25a28, Chmp7, Defa30, Gm8186, Med22, Pop1, Mrps21, Isg20l2, Gm3685, Yeats4, Ighv1-61, Magoh, Dbpht2, Rmp64, Mdm4, Bcas2, U2af1, Sumo2, Gnb1l, Mup13, Cars1, Eif1ad3, Cdc23, Rpl21-ps6,
Gm7929, Pwp2, Exoc3, Ubtf, Cct8, Sp110, Tcstv3, Eif2b4, Pnn, Pcid2, Atp6v1f, Rpf1, Dad1, Myl12b, Scgb1b29, Scgb1b7, Gm15013, Timeless, Tsg101, Trappc3, Yae1d1, Mrpl12, Ftl1-ps1, Noc3l, Krtap20-2,
Zscan4f, Gm8020, Stx18, Eif3j1, Pole, Ddx10, Pgk1, Dclre1b, Armc7, Dnajc2, Vmn2r44, Ppil2, Brix1, Lars1, Naa38, Speer1k, Lsg1, Nelfa, Rnpc3, Ddx59, Mms19, Pisd, Pus3, Ogt, Smndc1,
Rps3a2, Ltv1, Xrn2, Gm10750, Clns1a, Prelid3b, Ubb, 5031410I06Rik, Nrf1, Letm1, Cops6, Thoc1, Dhx15, Msto1, Gins3, Gtf2h2, Ints7, Pkm, Polr1d, H2bc22, Trmt5, Nsmce1, Brd4, Paf1, Ahctf1,
Pfkl, Aamp, Wdhd1, Polr3f, Prmt1, Hsp90ab1, Ifnab, Riok2, Psmd13, Ppp4c, Cstf1, Gm3402, Msantd5f3, Ipo11, Mup12, Gpx4, Eif2b3, Npm1, Vmn1r103, Mphosph6, Rbm25, Vmn1r122, Ifna1, Nsmce4a, Ighv1-64,
Qrsl1, Gm3404, Ifna6, Ercc2, Eny2, Vmn1r163, Vmn1r135, Ighv1-66, A730015C16Rik, Cdc73, Nelfe, Hnrnpc, Hmgb2, Tmx2, Ccnl1, Vmn1r151, Ipo13, Tex10, Rprd1b, Psmd7, Slc7a6os, Gar1, Hars2, Orc6, Gm10600,
Eif3c, Pramel36, Pelo, Gm6139, Cdc27, Gm16503, Mybbp1a, Max, Wdr1, Oxsm, Gm14412, Rpl5, Ddx41, 4930555G01Rik, Gm3072, Krtap20-1, Cinp, Traip, Tlcd3a, H2az1, Cenph, Dhx37, Vmn1r250, Vmn1r93, Vmn1r114,
Mup17, Rpl10, Ears2, Gm904, Gm3269, Polr3e, Med6, Timm50, Kansl1, Eif1ad10, Atp6ap1, Copb2, Pramel40, Gm14408, Defa3, Eif1ad11, Gpn1, Rbm28, Med11, Zcchc4, Skp1, Gm8444, Shq1, Pdcd11, Psmd4,
Lsm6, Eif1ad13, Eif3f, Atp6v0d1, Gm4567, Gm10668, Gm8126, Gpkow, Exosc10, Vmn1r100, Vmn1r148, Atp5mg, Gspt1, Nol8, Tnpo3, Ruvbl2, Rnf20, Naa15, Gm3138, Anapc5, Cops3, Vmn1r160, Ndor1, Gm3618, Sec13,
Prpf40a, Gm4297, Actr2, Gm3033, Nat10, Ddx54, Ndc80, Ccdc12, Yju2, Toe1, Krtap10-10, Utp14a, Srfbp1, Sos1, Med17, Csnk2b, Wee1, Ddx39b, Nop2, Gm9603, Gm3542, Tut1, Ttc4, Ankrd49, Utp11,
Nckap1, Yrdc, Ect2, Gm5784, Grwd1, Speer1e, Ighv1-52, Cfap298, Gm5786, Nus1, Mrpl45, Sf3a1, Eif3j2, Srpra, Selenok, Gm5356, Gm2888, Cfap20, Vmn1r121, Gnl3, Speer1h, Mup1, Zfp980, Pramel46, Eprs1,
Yy1, Telo2, Vmn1r251, Vmn1r254, Vmn1r244, Cog1, Nop9, Scgb1b19, Vmn1r241, Rnf168, Rptor, Gm4181, Timm22, Krtap20-20, Orc1, Eef1e1, Eif1ad7, Ilk, Mrpl28, Ighv1-84, Dbf4, Vars2, Septin7, Cdc26, Gtf2a1,
Tbcd, Gm5093, Smc1a, Fxn, Xrcc2, Ddx19a, Pgd, Mup15, Zfp997, Gm14288, Ighv1-77, Trappc4, Cpsf2, Zfp968-ps, Dhx33, Zfp1003, Zfp1009, Tmem267, Mup14, Speer1j, Zranb2, Polr2a, Dctn2, Erh, Esf1,
Gemin6, Snrnp25, Nsmce2, Mrpl27, Nsf, Uso1, Slc39a7, Sart1, Cdan1, Fdxr, Xab2, Rrp7a, Vps29, Mcrs1, Krtap10-22, Zfp622, Tnpo1, Eif2s2, Cops4, Rpl41, Med4, Gm16477, Afg2a, Tbce, Ifna12,
Igkv4-57, Gm3099, Psmd14, Hnrnpa1, Tmsb10b, Stil, Slu7, Atp6v1c1, Tars1, Ighv1-2, Kin, Mup8, Tgs1, Ighv1-39, Tti1, Rae1, Eif1ad15, Rps19, Gm8730, Sys1, Ppp2r1a, Ighv1-63, Vmn1r126, Vmn1r258, Nsl1,
Vmn1r247, Orc3, Seh1l, Hypk, Taf1c, Ccna2, Zwint, Hyou1, Slc35b1, Mastl, Srprb, Uri1, Wdr73, Ufd1, Alyref, Psmd1, Mrpl34, Atp6v0b, Iars2, Vrk1, Gemin8, Spcs2, Dctn3, Nvl, Cenpa,
Nup88, Sars2, Ppp1r15b, Mif, Rbm48, Lin52, Ddx51, Rrp9, Cct6a, Actr10, Thg1l, Urb1, Crk, Tufm, Aqr, Mrps2, Isy1, Igbp1, Kpna2, Mocs3, Mob4, Med10, H4c9, Mecr, Atp1b3,
Cdk11b, Ncapg2, Actr6, Pmf1, Rpp40, Banp, Cebpz, Uba5, Zfp992, Zfp991, C1d, H2ac20, Nop14, Rmp24, Ticrr, Xlr, Atp5f1d, Cenpc1, Mrpl4, Sec62, Zfp984, Or10ad1c, Gtf2f1, Cog8, Tmem41b,
Mre11a, Guk1, H3c3, Trp53rka, Eif4g2, Atp5f1a, Srp68, Zfp830, Nop53, Dhx16, Mrps18b, Odr4, Psmd3, Gtf2f2, Rex2, Pomp, Pstk, Pi4kb, Trnt1, Snrnp40, Mboat7, Clp1, Tcof1, Mrpl47, Ppil4,
Mrps14, Rad51c, Taf1a, Znhit1, Fam50a, Ncaph2, Polr2k, Actb, Setd1a, Cdc20, Uxt, Psmc3

Screen: Cell-essential genes in NIH 3T3
Genes whose depletion caused a growth defect were determined so that they could be excluded from Hedgehog pathway specific analyses.
Cells: NIH 3T3 (Embryonic Fibroblast Cell Line)
Setup: Timecourse, 15 Days
Phenotype: cell proliferation
